Organism: Homo sapiens
Source: CM4AI KOLF21J CRISPRi Gene Perturbation Atlas, Harmonizome

Up-regulated genes (252):
SLC22A24, ATP11A, EDDM3B, SPOCK2, PAFAH1B1, CRYBB3, ARHGAP15, ROBO4, ZEB2, AZGP1, ZC2HC1B, ZNF792, STK40, POTEI, MISP, CFP, CXCL16, FGF10, EPOP, GPR62, DNAJC5G, RHOXF1, NTRK1, CHIT1, ITGAM,
C1orf105, TAL2, ZDHHC21, PTPN7, DNAJC22, SDS, TMEM132C, PLB1, PODN, TLX2, NOP56, INHBA, NPIPB15, SLC46A3, CCNO, CALHM3, EIF2S3B, ZNF804B, P2RX2, TNFRSF13B, SPMAP2L, GDF3, NASP, CCN3, GCDH,
NXPE1, ARHGAP28, THSD8, ATP1A4, PLA1A, CDCP2, SQOR, TRAM1, KLHL35, FAM149B1, TNFRSF13C, LTBP2, GRAP, MARCHF1, METTL26, SESTD1, MGARP, WFDC13, FOSB, MAP1LC3C, RORC, MSGN1, PHOSPHO1, PLCXD3, PRM1,
SOWAHB, SPINT4, NOL3, HMGB4, CHCT1, KNG1, IL18, AMIGO1, COL17A1, PCDHB6, QNG1, MUC1, RSPH4A, TGM4, NDUFAF7, NPPA, C11orf98, CNGB1, CLIC1, CGB2, CPED1, PITX2, KLK15, MEPE, LYPD3,
KCNN4, ARMS2, LSM5, ANXA10, GRAPL, USP6NL, RNF17, DERA, NT5C1B, TLE4, BTBD17, TANK, B4GALT2, RNF227, CD200R1L, TAF7L, PTH2, C9orf57, MYBPHL, TFAP2A, ADAMTS15, PCDHA7, HES7, LY6K, CHRM1,
GJD3, IL12RB1, HDGF, APOBEC2, C2CD4A, ECM1, NFIX, TAS2R5, NDST4, TMEM242, TNR, LIG3, SLC3A1, GPR22, FMO2, H1-5, CDSN, TBC1D9B, CNTFR, FSD2, NPM3, GASK1B, DNAJC2, FXYD2, FBXL4,
TBC1D3L, SH3TC1, MRPL48, WFDC10A, PON1, PLIN4, PROX1, NAA60, IL18R1, LMX1A, PRR29, VPS37D, TRIM15, CD27, CCDC158, ZNF99, TRPC7, RPL7L1, IGF2BP2, HNRNPA3, TDRD10, SP140, AMN, ADGB, KRT17,
OSTF1, GLUD2, LYPD5, VSIG10L2, OCA2, ZNF257, GRHL3, EGR3, SLC47A2, XRCC5, NBPF8, KYNU, GDNF, TSHZ1, CACNA1S, SLC46A2, S100P, PNLDC1, CCDC62, SPTLC1, CSPG5, PXDC1, MIOX, ABCA4, DDX4,
GNG13, FOXP2, GH2, PPARGC1B, HTR2B, SLC36A2, PPP1R13L, ASZ1, CD300A, SCPPPQ1, RCOR1, ALLC, CYTH1, PAX6, NR1I3, DEPP1, KLF4, COX6A2, ZNF326, SAMD15, SPX, CEP290, KY, LMBR1, PUSL1,
GNB2, CD4, LPCAT3, ZBP1, FGF6, S100A2, MPIG6B, EMX2, GZMM, SLC51B, CHMP6, TMOD1, COL6A3, SIRPB1, KLK2, ZNF250, KLK14, KCNJ9, PGBDF, PCDHGB4, XRN1, CD68, FREM1, OLFM4, KRTAP5-2,
F2RL2, SACK1F

Silenced gene: NUPR1
